Organism: Homo sapiens
Source: Harmonizome dataset NIBR DRUG-seq U2OS MoA Box Gene Expression Profiles
Set type: drug perturbation
Association: gene-drug perturbation associations by differential expression of gene following drug perturbation
Measurement: gene expression by RNA-seq

Increased expression (74):
- RPL15 (ribosomal protein L15)
- RPS18 (ribosomal protein S18)
- RPS16 (ribosomal protein S16)
- RPS14 (ribosomal protein S14)
- MYL2 (myosin light chain 2)
- TMSB10 (thymosin beta 10)
- UBA52 (ubiquitin A-52 residue ribosomal protein fusion product 1)
- RPS27 (ribosomal protein S27)
- WDR46 (WD repeat domain 46)
- ZNF90 (zinc finger protein 90)
- NDUFV3 (NADH:ubiquinone oxidoreductase subunit V3)
- PAXX (PAXX non-homologous end joining factor)
- VAPA (VAMP associated protein A)
- OLFML3 (olfactomedin like 3)
- SPCS1 (signal peptidase complex subunit 1)
- RPL18A (ribosomal protein L18a)
- ELOB (elongin B)
- RPL37A (ribosomal protein L37a)
- LGALS1 (galectin 1)
- RPL18 (ribosomal protein L18)
- C19orf33 (chromosome 19 open reading frame 33)
- COX8A (cytochrome c oxidase subunit 8A)
- KRT17 (keratin 17)
- NDUFA11 (NADH:ubiquinone oxidoreductase subunit A11)
- PHPT1 (phosphohistidine phosphatase 1)
- COPS8 (COP9 signalosome subunit 8)
- ECI1 (enoyl-CoA delta isomerase 1)
- FKBP2 (FKBP prolyl isomerase 2)
- RPS15 (ribosomal protein S15)
- CRYAB (crystallin alpha B)
- RPLP2 (ribosomal protein lateral stalk subunit P2)
- S100A6 (S100 calcium binding protein A6)
- CTSS (cathepsin S)
- PRAF2 (PRA1 domain family member 2)
- SELENOW (selenoprotein W)
- POLR2L (RNA polymerase II, I and III subunit L)
- APEH (acylaminoacyl-peptide hydrolase)
- KRT75 (keratin 75)
- FAU (FAU ubiquitin like and ribosomal protein S30 fusion)
- MMACHC (metabolism of cobalamin associated C)
- RPL28 (ribosomal protein L28)
- NDUFA3 (NADH:ubiquinone oxidoreductase subunit A3)
- MRPL52 (mitochondrial ribosomal protein L52)
- CMTM6 (CKLF like MARVEL transmembrane domain containing 6)
- COX6B1 (cytochrome c oxidase subunit 6B1)
- UBE2Z (ubiquitin conjugating enzyme E2 Z)
- C6orf15 (chromosome 6 open reading frame 15)
- MVP (major vault protein)
- S100A2 (S100 calcium binding protein A2)
- FTL (ferritin light chain)
- PPIC (peptidylprolyl isomerase C)
- C12orf57 (chromosome 12 open reading frame 57)
- RPS5 (ribosomal protein S5)
- PSMB6 (proteasome 20S subunit beta 6)
- GPC1 (glypican 1)
- SNX8 (sorting nexin 8)
- CSRNP3 (cysteine and serine rich nuclear protein 3)
- UBC (ubiquitin C)
- RABAC1 (Rab acceptor 1)
- NDUFA13 (NADH:ubiquinone oxidoreductase subunit A13)
- SSNA1 (SS nuclear autoantigen 1)
- ARFIP2 (ARF interacting protein 2)
- EXOSC4 (exosome component 4)
- ATOX1 (antioxidant 1 copper chaperone)
- AXL (AXL receptor tyrosine kinase)
- NAA10 (N-alpha-acetyltransferase 10, NatA catalytic subunit)
- GUK1 (guanylate kinase 1)
- RARRES2 (retinoic acid receptor responder 2)
- TIMP1 (TIMP metallopeptidase inhibitor 1)
- SLC2A6 (solute carrier family 2 member 6)
- MYPOP (Myb related transcription factor, partner of profilin)
- NDUFB10 (NADH:ubiquinone oxidoreductase subunit B10)
- PAFAH1B3 (platelet activating factor acetylhydrolase 1b catalytic subunit 3)
- CPA4 (carboxypeptidase A4)

Decreased expression (43):
ID1 TARDBP RBM3 NADK2 CLPTM1L DEPDC5 CSTB SEPTIN11 EIF1 NOP58 JMJD7-PLA2G4B MTCH1 PTMA SERPINE1 ARVCF TPM1 AGO1 ALG1 MAX ACTG1 SKI COTL1 ZCCHC17 UAP1 ELAVL1
SYNCRIP ZNF609 AMOTL2 DDX51 PELO CAPZA1 EEF1A1 EZR TULP3 CCDC86 LRP12 HNRNPA2B1 SEC13 XPO6 CYB5A HNRNPD HNRNPAB YWHAE

Set: AD-51-SS86_0.1uM
Dose=0.1uM, Ack1 inhibitor 37, ACK tyrosine kinase inhibitor targeting TNK2 (Novartis, 11684994)
Link: https://pubchem.ncbi.nlm.nih.gov/compound/11684994
